ZFX
Homo sapiens, Harmonizome dataset CM4AI KOLF21J CRISPRi Gene Perturbation Atlas

zinc finger protein, X-linked. This gene on the X chromosome is structurally similar to a related gene on the Y chromosome. It encodes a member of the krueppel C2H2-type zinc-finger protein family. The full-length protein contains an acidic transcriptional activation domain (AD), a nuclear localization sequence (NLS) and a DNA binding domain (DBD) consisting of 13 C2H2-type zinc fingers. Studies in mouse embryonic and adult hematopoietic stem cells showed that this gene was required as a transcriptional regulator for self-renewal of both stem cell types, but it was dispensable for growth and differentiation of their progeny. Multiple alternatively spliced transcript variants encoding different isoforms have been identified, but the full-length nature of some variants has not been determined. [provided by RefSeq, May 2010] (NCBI Entrez Gene Database, 7543)

Set type: gene perturbation
Association: gene-gene perturbation associations by differential expression of gene A following perturbation of gene B
Measurement: gene expression by RNA-seq

Increased expression (234):
ANGPTL5, HES4, STAB1, FNDC1, HPCAL4, MAP1LC3C, HKDC1, CCR6, LMOD3, AZIN2, CD68, PRSS22, CIB4, MRC1, SNTN, TAL2, MYO1A, GCM1, ICAM2, TG, ITGA8, TEX29, SERPINB8, LOC124904542, RPL3L,
CLEC5A, ELOA2, DLX4, CCDC197, LGI1, WNT8B, PCDH8, PTGFR, SPRR1B, KRT27, SH2D6, FFAR4, SLC15A5, SIGLEC9, MYOM3, CFAP107, HCRTR2, HBZ, PEAK3, SLC51B, NOTCH2NLB, PRSS27, SOST, SPDEF, TMEM52B,
MNX1, NEUROD1, TDO2, GPAT2, SLC22A9, KRT72, LHFPL7, MYMK, H4C15, RSPH1, NMUR2, CIMAP1B, EVPL, CCDC38, ADIPOQ, PLN, GJD2, SLC12A3, TLR1, PNLIPRP1, NR1I3, SLC22A25, C3orf80, HAO2, S100G,
GATA4, GATA2, CNP, DNAAF1, FIMP1, PLCZ1, TMPRSS6, HTRA4, ASB4, MIOX, ITK, HTD2, TRIM63, TRARG1, ALOX15, IGFL2, GNLY, CELF6, SPINK4, PRICKLE4, CABP4, SLC5A7, FGF21, LAPTM5, NALF1,
IZUMO4, RLBP1, P2RY4, TAS2R5, FABP9, PIGZ, SRL, BNIP5, FGA, CLRN2, C11orf91, ADGRA1, TNR, AMIGO1, C18orf63, MR1, IL17REL, ZNF366, PSKH2, MUC5AC, CEACAM16, EOMES, ZMYND10, SMPD1, DRC7,
HSPA1L, LGALS12, GSC2, NT5DC4, KLK2, CYP26B1, DSC1, HK3, MUC17, B4GALNT2, TRIM55, NR5A1, MAMLD1, CLEC4D, SLC6A17, ERICH6B, SEL1L2, SCML4, CSF1R, BTG4, CSF3R, RP1, MT1M, CHRM4, ANGPTL6,
CD80, PATE2, SSX1, NLRP14, KCNJ15, TRPM5, CFB, KCNH3, SYTL4, PADI1, EPO, SP100, GOLGA8R, TBC1D28, ANKRD33, CARD6, LPO, IL10RA, NUTM2D, ZNF648, RTEL1, ARHGAP10, BTLA, TMEM213, C2CD2L,
ZNF816, TMEM216, MLLT11, MFN2, BBX, ZNF555, ELOVL1, PXK, ALG6, GET1, KIF26A, DMRT1, ZMYND12, APOBEC3H, DDX25, KCTD16, TWIST1, ALLC, USP48, ADGRL3, EHMT1, LPAR1, TNS2, CST6, FBXL18,
ATP6V1F, KLK6, OGT, HS3ST6, TM9SF1, SEPSECS, CCZ1B, DDX46, TBC1D12, SMIM20, MORC4, PJA2, FRMD4A, TMEM200B, IRAK1, MTMR1, ITGA3, SDE2, LRRC47, PCOLCE2, ACAP1, MINDY3, GORASP2, SCAMP2, HDX,
TXNDC16, MIF, SYNM, IL1RAP, NR1D2, TAF6, TTF1, FASTKD1, INSIG2

Decreased expression (103):
PILRA, IFI16, PCGF5, OR6A2, ZNF792, PLK5, ATP8A2, CHSY3, UNC13D, C13orf42, RNF212, TMC8, UCK2, SLIT1, DIP2C, ZCCHC24, PMVK, SPNS2, CLNK, IRX4, GAD1, CD160, GRM6, KRTAP13-4, RASGRF1,
UBE2U, CFAP299, CFAP141, CBLIF, CFAP65, CDKN2A, CD96, IGFL3, CNTNAP4, NCF1, GABRG1, UPK1B, SP140L, C10orf105, ZNF835, CD177, CEBPA, JSRP1, BATF2, TBC1D26, WFDC1, TTC16, TMPRSS13, LYPD5, KPNA7,
AKR1B15, GLS, ZNF124, RNF222, COL2A1, GMIP, RAD50, MITF, PROX1, RIMKLA, HNRNPR, PRKAA1, DTWD1, FBLN2, PPP6R2, KDM1A, LRRC8E, PDZD2, SPARC, ALG12, RAB2B, ATP2C1, TSC22D4, SLC23A2, TM4SF18,
DNAJB1, CRISPLD2, ROM1, LRPPRC, ZNF865, ARHGEF28, ITPRID2, MFNG, VDAC1, MAP3K4, RIPK4, DYNLT5, CD36, BLOC1S2, MSR1, LDLRAD2, DAB2IP, CMC4, SYNPO2L, HDAC10, TWF1, TAF5, BCS1L, PEX5, SH2B2,
SPECC1L, ADA2, TBC1D2B
